Silenced gene: FCGRT
Species: Homo sapiens
Database: CM4AI KOLF21J CRISPRi Gene Perturbation Atlas, Harmonizome

Up-regulated genes (304):
HLA-DPA1 TFAP2D TBC1D8 LMNA OR6C70 MEN1 TNS3 EMX2 EPCIP MAGEB17 OR52N5 TBX1 CD8A ZNF212 FRMPD2 SLC22A7 PHF24 EMP1 DEPDC1B TXLNG IL11 NELL1 ASCL3 ZBTB5 CA5A
CEP250 PAX8 RRAD ITPKA DBP GAPDH FAM240C OR14K1 RAB36 TMEM120A RPS19BP1 TARM1 MACROD1 PAX7 SPATA9 CSGALNACT1 ADAD2 RPL36 OR52E4 ANKS4B RHCG ERVV-2 RPL14 ERVW-1 SPMIP10
HRH4 PROSER2 ZNF573 PTH2R C1QTNF9B CST1 SH3D19 ART1 GPR12 RC3H1 ZNF436 GRM6 CCDC25 ACKR1 ALKAL2 AWAT1 GOLGA8A PPEF2 LCP2 TPSG1 PIAS2 F2RL3 BMP3 ECHS1 ENDOG
CASQ2 PCDHB14 MSRB2 HOMER3 CRB2 SRL SOS2 H1-6 TFAP2A POTEF GPN3 TM4SF19 CLDN34 NBPF8 MIIP SDF4 GADL1 SERTM1 NPAS4 RP2 UCP3 GH2 GABARAPL2 ALDH8A1 ATP5MK
MYMK ABR CXCL13 CSF1R RSPO3 MAG MIF4GD SCGB1A1 TNNI1 GJD2 SS18L2 ZNF263 PTPRK CLEC17A OTC SOX18 CCDC158 CDX4 RPS28 PTGS1 CD3E NPHS1 RABGGTB HSD17B6 SLITRK1
CFAP206 GOLGA8M MGAM SPMAP2L ZXDA YY2 FGF19 HNF1A AKAIN1 PCDHGA4 LHB IREB2 DRP2 ETV3L KCNIP3 TEX35 TRIM33 TMEM126B BMX RSPH10B2 NARF ELP3 CPEB1 TTLL10 SETSIP
ACR PTH2 KTI12 EFCAB12 TAS2R19 CABCOCO1 IQCF1 CHI3L2 GATA2 GPR183 RAG2 P2RX7 ISM2 SLC30A2 SLC6A18 TBC1D28 PF4V1 PTPN22 UPK3BL2 DEGS2 SPATA31F3 NR0B1 PLK5 SFTA2 IFI30
RSPH4A TDRD9 TMEM11 RP1L1 WSB1 MAGEA12 UBB LRCH2 OR1R1 SPMIP1 DMBX1 F11 CNPY4 IL5RA TMIGD3 CDH8 ADM5 AQP6 ARR3 FSHR COX5A CCL25 KCND3 GASK1B SLC6A12
FAM168B RPS8 TCL1B KCNJ1 SLC2A5 FAM53A MAGEB2 PSG3 ZMYND10 MT3 NRSN1 NAA11 F3 SERPINC1 CHAD RPS3A ADGRE3 EXOC1L MYH2 RPS23 PAPOLB RPS4X MBTPS1 PPP3CC CORO6
SCG2 GPRASP3 DPH1 IZUMO3 ANKLE1 ABCA9 LOC124906892 IL40 RNF4 LYPLA1 GGN ADAP1 MB ASPA SUSD5 ACO2 CHRM4 LRRC3 UQCRH DOK2 GPR149 GALNTL6 FAM91A1 MYO1G PIGZ
GET4 AKNAD1 PFKFB1 ELOB TRADD EML6 YAE1 SLC16A1 KLK2 ZEB2 AQP1 RAD9B DMRTC1 IFI35 AKAP14 SYNE2 OPN1SW POPDC2 LOXL4 C15orf61 RNF148 GNB1 DRG1 PPP2R5B TTLL8
IL32 DAND5 ZNF804A CARD16 SOST CERS5 NOTCH2NLR KLK15 TNK1 CFAP97D2 TAS2R5 KITLG C11orf91 TNR TOX2 SSR2 ZSWIM7 CLEC14A NOTUM ISLR2 DLK2 PGM2 GFRA4 GOLGA6L4 TSSK6
MAX ARMCX5-GPRASP2 SMIM18 FAM161B
